# Propranolol

Organism: Homo sapiens
Source: Enrichr library LINCS L1000 Chem Pert Consensus Sigs
Set type: genes differentially expressed after treatment with a drug or compound
Resource: https://maayanlab.cloud/sigcom-lincs/#/Download

Up-regulated or higher (247):
ABCC4, ADH1B, ADH5, ADIPOQ, AKR1C1, AKR1C2, AKR1C3, ALB, ALDH1A1, ALDH1A3, ALDH3A2, AMIGO2, ANPEP, ANXA1, APOBEC3B, APOD, APOH, AREG, ARHGAP12, ATP5ME, ATP6V0E2, ATXN1, AXL, AZGP1, BBOX1,
BICC1, BIK, C3, CAMK2N1, CCL19, CCL2, CD48, CDC20, CDC25B, CDC42EP3, CDCP1, CDKN2A, CEBPB, CEP170, CETN2, CFB, CFI, CHI3L1, CHRDL1, CITED2, CKS2, CNN3, CP, CPB1, CRYBG1,
CSRP1, CST3, CXCL10, CXCL12, CXCL13, CXCL9, CYBRD1, CYP1B1, DCBLD2, DCK, DEFB1, DEPTOR, DKK1, DNAJA3, DNALI1, DYNLT1, EFEMP1, EFHC2, ELANE, EPHX1, ERBB4, EREG, ESR1, EXT1, FAM171A1,
FAP, FBLN1, FBXO3, FCER1A, FOLR1, FRZB, FST, FTH1, G0S2, GABRP, GEM, GHITM, GLS, GLUD1, GMPR, GNAS, GNG11, GPX1, HAT1, HBD, HLA-DQB1, IDO1, IFI30, IGFBP5, IL10RB,
IL13RA2, IL1R1, IL6ST, IPO13, IRX5, ITGA4, ITGBL1, JCHAIN, KCNAB1, KRT23, KRT81, LAMP2, LDOC1, LGALS2, LOX, LRIG1, LTF, LYN, LYZ, MAMLD1, MANSC1, MAOB, MAP4K4, MARCKSL1, MAT2B,
MDK, MED28, MEIS2, MINPP1, MLPH, MMD, MMP7, MRPL35, MRPS16, MT1E, MT1F, MT1G, MT2A, MTMR1, MYBL1, MYLK, NDP, NFIB, NME5, NMU, NQO1, NSDHL, NSFL1C, NT5E, OAT,
OLFM4, PAX5, PBLD, PCLAF, PCNA, PCP4, PDCD4, PDGFC, PDZRN3, PEA15, PEG10, PLAAT1, PLAAT3, PLAAT4, PLAC8, PLCB1, PLIN1, PLOD2, PLSCR3, PON2, PRKAG2, PRKAR2B, PROM1, PRPF4, PSTPIP2,
PTGES, RAB20, RARRES1, RBP1, RIN2, RIPOR2, RPA3, RRS1, S100A4, S100A8, SCD, SCGB1D2, SCGB2A1, SCGB2A2, SCML1, SEMA3C, SERPINA1, SERPINA3, SERPINB2, SERPINE2, SFRP1, SLBP, SLC16A4, SLC24A3, SLC25A14,
SLC35F2, SLC38A1, SLC44A4, SLC5A6, SMURF2, SNRPB2, SNRPG, SOAT1, SOCS5, SORBS2, SOX9, SPA17, SPON1, ST6GALNAC5, STC2, STEAP1, SUPV3L1, SVIL, TFPI2, TGFBI, TGFBR2, THYN1, TLK1, TM4SF1, TMEM131L,
TMEM158, TMPRSS3, TMX4, TNC, TOX3, TPSAB1, TPSB2, TRPS1, TUBA1A, TUBA4A, TXNDC9, TYMS, UCHL1, UGDH, UROD, UROS, VAV3, VCAN, VDR, VPREB3, VTCN1, ZBTB18

Down-regulated or lower (247):
CDIPT, MMP9, HEY1, TACSTD2, MMP19, RAMP1, SPINT2, MAGEA6, KIF5C, PTCH1, NCAM1, PRUNE2, SPP1, PMP2, AKAP13, MLLT11, KRT13, BAG1, FAR2, CENPE, ICAM2, GLUL, TRIM36, SDC2, PODXL,
BRD2, GLG1, ADGRF5, CDK5RAP3, TMEM176B, WASHC4, CLDN5, BCL3, SELENOP, BMP6, RAB15, ADO, RALBP1, MUC2, RET, BAG3, DLK1, CDKN1A, GJA1, RPS6KA1, FTSJ3, S100P, MSL1, DDX5, EHD3,
PTPRD, CHAC1, CSRP2, ELMO1, BEX3, RGL2, ST13, MAST4, WDR6, FLT1, MTUS1, FZD5, CES3, ANKRD11, AFF1, L1TD1, KDR, BMP2, CSTB, GSDMB, CYP26B1, ACKR3, SLC2A5, MMP12, MELK,
CSF1R, DAPK1, GJA4, NDRG1, AQP1, EXOC7, ZYX, ITGB1BP1, DHRS2, TIE1, GPC4, FN1, ZNF586, NPIPA1, FGFR3, TDO2, VNN1, JUP, LRRFIP1, TUFM, CANT1, HOPX, BRD4, SPINK2, CLEC11A,
ESRP1, ARHGDIB, CD99, TAF7, SEMA5A, AKR7A2, ALDH1A2, KLF6, HMGCS2, DAAM1, NEFM, CDH5, GPC3, STAR, ZFP36, CPS1, TRPM4, RAB25, MBOAT7, CD93, MAL, RCBTB2, SERPINB3, SLC1A1, MAGEA12,
IARS2, TARBP1, SLC12A7, TENT5A, EDNRB, MBP, ADGRL3, MAFF, FBP1, ITGAM, PRPH, TPST2, CALCA, INSR, IGF1R, TSPAN8, IRF6, GATA2, MAGEA3, ADGRG6, CFDP1, AGR2, TBX2, MAP7, SERINC5,
THBD, GAPDH, RAPGEF5, SPARCL1, CGA, CD34, PAN2, VSNL1, SORBS3, TCTA, LGALS4, PLEKHO2, BNC2, CD53, ATF3, RAD23A, DCHS1, SIRT3, MFAP3L, AQP3, PCDH9, KLF5, TCTN2, EGFL7, ME1,
APOLD1, PCDH17, ABCG2, MATN2, CALCRL, TARP, CHD4, ADAM10, CXADR, DSP, XPO7, ABLIM1, CCL4, ENGASE, IKZF1, FBN2, LY6D, TNFAIP3, LRP4, MPZ, EEF1A2, ETS2, ADAT1, SEMA6A, STAB1,
SDC4, CIRBP, LYPLA1, HSPA2, SAP18, F13A1, NOTCH1, OLFML2A, MSX1, KLF9, A2M, KDELR1, MAGED2, RHOB, COXFA4L2, TSC22D3, CLDND1, SELENOW, PLA2G2A, GAL, CD9, TIMM9, COPS7A, SCD5, CD81,
KRT1, COL9A3, TBXA2R, TUBB2B, PLBD1, DDX3Y, IL1RN, TP63, SNAP91, OLFML2B, VWF, ADM, SPRR3, NUDT9, CTSE, ENTPD3, TLR4, MAOA, LAPTM5, ITM2C, SELE, RGS5
